# CPS1

Organism: Homo sapiens
Source: Harmonizome dataset CM4AI KOLF21J CRISPRi Gene Perturbation Atlas
Set type: gene perturbation
Association: gene-gene perturbation associations by differential expression of gene A following perturbation of gene B
Measurement: gene expression by RNA-seq

carbamoyl-phosphate synthase 1, mitochondrial. The mitochondrial enzyme encoded by this gene catalyzes synthesis of carbamoyl phosphate from ammonia and bicarbonate. This reaction is the first committed step of the urea cycle, which is important in the removal of excess urea from cells. The encoded protein may also represent a core mitochondrial nucleoid protein. Three transcript variants encoding different isoforms have been found for this gene. The shortest isoform may not be localized to the mitochondrion. Mutations in this gene have been associated with carbamoyl phosphate synthetase deficiency, susceptibility to persistent pulmonary hypertension, and susceptibility to venoocclusive disease after bone marrow transplantation.[provided by RefSeq, May 2010] (NCBI Entrez Gene Database, 1373)

Increased expression (272):
ACTL10, PGAM4, WNT3A, HES3, SGPP2, GJA10, CCL5, LRRC55, UCP1, AIFM3, OR2J2, SLC22A13, C6orf58, CX3CL1, PPBP, TAS2R30, PDILT, GPR75, PDE6A, SLC5A1, SACK1A, GPR55, CTRC, ADGRE3, SLC46A2,
CELF3, SPINK1, SIGLEC7, ASB10, TUBB1, DLX4, TMEM82, GNRHR, MISP, ATOH7, JCHAIN, SULT6B1, DENND6B, TMC8, ATG4A, ETV7, TPPP, TTLL2, GLRA3, FABP3, ASPA, TNFSF10, CC2D2B, MYCT1, FBXO7,
ADAMTSL5, BSX, MGARP, C9orf152, TMEM72, TMEM176A, RTP4, DORIP1, MATCAP2, CFAP65, FYB1, PLG, RAG1, MYH6, CXCL13, NEURL3, MIOX, GC, OR52E4, IMPG2, AJM1, ERFE, FAM240C, LINC02268, SYT15B,
LINC02798, LCE7A, LOC122526780, SMIM35, EZHIP, CPHXL, MAJIN, H2BC3, ELOA2, KHDC1L, FAM228A, ABCA9, EXOC3L4, GJD3, INSRR, PLEKHD1, FAM186B, C1QTNF9, C1QL2, ARHGEF38, BAZ2A, ZIC4, SLPI, C3orf80, CLDN22,
OVOL1, GATA1, MLANA, SDR16C5, GPR83, FGFBP2, OOSP1, VCX3A, GTSF1, C7orf57, SASH3, TACR2, ATP2B3, FOXD1, ABCA6, EBF3, MAP3K19, KLF2, GOLGA6A, CALHM3, CDH10, TRIM55, IRGM, DRD2, DRD4,
MUC17, SERPINA5, FAM163A, CYP1A2, PTGIR, KCNK3, CREG2, ZNF703, SUPT20HL1, DNAH12, DKK4, KLHL6, RAD51D, AQP8, CRYBB2, CXCR5, SIRPG, CHRNA6, SLC25A31, C19orf18, NAT2, ERVV-2, GBX1, PPP1R27, CXorf58,
CNGB1, NPY2R, GJC2, GSDMA, LGALS12, ALDH3A1, CFAP126, UTS2R, CHIT1, CTXN2, SLC17A8, FCRLB, GDPD3, PRSS38, NR5A1, PRSS33, PRTN3, DND1, ITGAD, CCNO, POU3F3, GPRC5A, SLC22A9, LIMS3, PLA2G1B,
WDR24, GPD1, PITX2, POU3F2, NPAS4, PATE1, ST18, APOL1, CLCA2, CYP3A43, FGF10, TGM3, RNF224, PPP1R3G, TAF6, ANXA1, APOD, WAS, PCDHGB5, STAP1, EPYC, EBI3, CIDEA, IER5L, RORC,
R3HDML, SLC66A1, LGALSL, DAPL1, RP1L1, ADRA2B, PRIMA1, BSCL2, SMAD9, RIPPLY3, TNS1, C1orf50, PTPRJ, ZBTB43, FGD3, PNPT1, LY6K, CTNNBIP1, APOLTP, EFCAB9, TPR, MRPL17, TTC5, H2BC15, TLE5,
MCTP1, EAF1, ARK2N, SLC25A21, CD68, KAT6B, ZNF618, F2RL2, RGS12, RABGEF1, MRPL48, LRFN1, KNDC1, PFKM, NT5DC3, HAUS3, RPL8, BDH2, ADAM22, RRAGB, COA4, ANGPT4, CBFB, TBCCD1, CD74,
RBBP9, PCNX3, FBXW2, PHF14, SLC16A11, ILDR2, RXFP1, WBP11, CLEC2L, UBXN8, CDH12, RIPOR1, ACP3, SLC16A8, FRMPD4, LINGO3, NOTCH4, SAPCD1, SLC7A10, ARL5A, MYOM1, SMAD4

Decreased expression (122):
NME8 P2RY11 ARC RNF207 SPACA9 TCIRG1 STEAP2 AHCYL2 SPIN2B ING4 CFAP99 TLE6 MST1 PCDHGB6 DES CARD6 ZMYND15 FAM43B PGAM2 PRB3 SH2D6 CNTNAP4 MYO16 HMX2 PTX3
ITIH4 IL4I1 GPRASP1 VPREB3 GALNT9 C17orf78 STARD6 SLC39A5 ANO3 FDXACB1 PCDHA13 CFAP144 LIPT2-AS1 PVALEF CNGA4 LSMEM1 TMEM139 RGS11 SLA2 TRPA1 CAMK2A TMEM200B SLA PRDM7 CLIP2
VHL GPR157 UQCRHL TAFA1 DCX IMPDH2 H2BC26 ERVH48-1 METTL1 CHST6 PAIP1 ACE ZCWPW1 CCKBR SPARC SLC13A4 TMEM144 PLBD1 ZC3H11A PIK3R4 CKMT1B MID1 ZNF584 MVP TJP2
NKX3-1 NR4A1 FEZ2 OXR1 BRCC3 SAP130 XPNPEP1 ELL3 ZNF432 RAB11FIP1 CDC42SE1 SMPD2 PWWP2B ZNF133 NDUFAF1 EXT2 SRGAP2C UNC5A PSMB3 SYNJ2BP ANGEL2 HAP1 LMOD1 ZNF430 MB21D2
CLDN1 SCAMP1 SEC14L6 MAU2 ZNF707 NFKB2 FAIM SLC35F4 TARBP1 UBN2 ZNF320 FNDC3A GANAB WDR19 DGKK KBTBD2 NEK10 SIGIRR NEB NUB1 PSMC4 AGPAT3
